Gene list: BRD-A34205397_-666_A375_6.0_h_10.0_um
Species: Homo sapiens
Database: Harmonizome dataset LINCS L1000 CMAP Signatures of Differentially Expressed Genes for Small Molecules
Set type: small molecule perturbation
Association: gene-small molecule associations by differential expression of gene following small molecule perturbation
Measurement: gene expression by L1000 assay

Increased expression (102):
DUSP1, MICAL2, JUNB, SNAI2, CXCL8, TIPARP, BMP2, CD4, PLPP3, KLF4, NR4A3, CCNL1, SPRED2, CCL20, GGT1, HMOX1, BCL3, IL32, JUN, F3, EFNA1, ETS2, EGR3, CXCL3, ASS1,
RND1, ATF3, SOX9, DNAJB1, CEMIP, ICAM1, ARID4B, ID3, MT1M, HMGCS1, MT1F, VEGFA, SGK1, HES1, OLFML2A, TCIM, CCN1, PMAIP1, MCL1, FXYD6, CCL2, SFTPA2, ASNS, P3H2, TBX3,
PPP1R15A, SOCS3, FOSB, IER3, MAFF, RGS2, CXCL1, PTGS1, HSPA6, HBEGF, SFTPB, SIK1, SOD2, H2BC12, FOS, ZC3H12A, EGR1, SAMD4A, DUSP5, 1060P11.3, NR4A1, GEM, BTG2, DIPK1A, FOLR1,
NFKBIA, PRSS21, EGR2, INSIG1, LOC100505650, HERPUD1, PLCB1, IER5, TSC22D1, PTN, RELB, PLK2, CXCL2, RUBCNL, H2BC12L, KLF6, ZFP36, SCD, TNFAIP3, NR4A2, SLC7A11, TRIB1, GADD45A, IER2, MARCHF6,
ID1, CADM1

Decreased expression (42):
- PTGIS (prostaglandin I2 synthase)
- KANK2 (KN motif and ankyrin repeat domains 2)
- CLU (clusterin)
- ALDH1A1 (aldehyde dehydrogenase 1 family member A1)
- CD59 (CD59 molecule (CD59 blood group))
- APBB2 (amyloid beta precursor protein binding family B member 2)
- TSPAN13 (tetraspanin 13)
- HOXC6 (homeobox C6)
- CAPN2 (calpain 2)
- CCND1 (cyclin D1)
- PFN2 (profilin 2)
- HLA-DPB1 (major histocompatibility complex, class II, DP beta 1)
- CDC20 (cell division cycle 20)
- RBP1 (retinol binding protein 1)
- DEFB1 (defensin beta 1)
- SERPINE2 (serpin family E member 2)
- GZMA (granzyme A)
- STK39 (serine/threonine kinase 39)
- COCH (cochlin)
- NR2F6 (nuclear receptor subfamily 2 group F member 6)
- ECI2 (enoyl-CoA delta isomerase 2)
- ATP6AP2 (ATPase H+ transporting accessory protein 2)
- NME4 (NME/NM23 nucleoside diphosphate kinase 4)
- VPREB1 (V-set pre-B cell surrogate light chain 1)
- RRM2 (ribonucleotide reductase regulatory subunit M2)
- TBC1D16 (TBC1 domain family member 16)
- PRSS23 (serine protease 23)
- ALDH1A3 (aldehyde dehydrogenase 1 family member A3)
- FSTL1 (follistatin like 1)
- C2CD5 (C2 calcium dependent domain containing 5)
- RPS11 (ribosomal protein S11)
- RPS4Y1 (ribosomal protein S4 Y-linked 1)
- LAMB1 (laminin subunit beta 1)
- LGALS3BP (galectin 3 binding protein)
- IKZF1 (IKAROS family zinc finger 1)
- THAP11 (THAP domain containing 11)
- APOD (apolipoprotein D)
- IGFBP7 (insulin like growth factor binding protein 7)
- GZMB (granzyme B)
- FLNB (filamin B)
- MXRA7 (matrix remodeling associated 7)
- IGLL1 (immunoglobulin lambda like polypeptide 1)
